Cardiomyopathy, Dilated C0007193 human GSE9800 sample 115
Homo sapiens, Enrichr library Disease Perturbations from GEO

Study: GSE9800
Set type: genes differentially expressed in disease samples or models against controls
Resource: http://www.ncbi.nlm.nih.gov/geo/

Up-regulated or higher (309):
ABAT, ABCA6, ACE2, ADAM2, AGAP4, AHSA2P, ALPK1, AMY1C, ANGPT2, ANGPTL3, ANKDD1A, ANKK1, ANKRD22, ANKRD36B, ANKRD44, APOLD1, AQP11, ARL6, ASAP1-IT1, ASB7, ASNS, ASPN, ASZ1, ATOH1, ATP2B1,
B3GAT2, B3GNT5, BAMBI, BCL2, BEX2, BICD1, BICD2, BIVM, BMS1P1, BOD1L1, BRWD1, BTAF1, C20orf96, C5orf46, C6, CAPN11, CASP8, CATSPER2, CCDC102B, CCDC18, CCL3, CCNB3, CCNE2, CD40LG, CD69,
CDC42SE1, CENPA, CENPC, CEP95, CFHR1, CFHR3, CGNL1, CH25H, CLC, CLCA1, CLDN5, CLEC12A, CLEC19A, CLEC2B, CLHC1, CMTM1, CMYA5, CNDP2, CNTFR, COL12A1, COL16A1, COL4A3, COMP, CRYBG1, CRYM,
CSGALNACT2, CST7, CT45A1, CT47A11, CT83, CXCL1, CXCL10, CXCL17, CXCL2, CYP2B6, CYP2J2, DAOA-AS1, DBF4, EBLN2, EEF1A1, EFCAB13, EGR1, EGR2, EMB, F2R, F2RL2, FAP, FGGY, FNBP4, FRZB,
FUT1, FUT9, GABBR2, GABRA4, GADD45A, GC, GDAP1, GDF9, GLIPR1L1, GNRH1, GOLGA4, GPR183, GRB10, GSC2, GSTT4, GUCA1C, H2AC13, H4C7, HAPLN1, HELB, HEXB, HIPK3, HLA-DMB, HLA-DPB1, HMGB2,
HOXA1, HOXA10, HOXC13, HPS3, HRG, HSPA2, HTR5A, IER3, IGSF6, IL26, IL36RN, ILDR1, INHBB, INPP4B, IRAK3, JAML, JOSD1, KCNT2, KDM3A, KLRC1, KMT2E, KNL1, LATS1, LCE1B, LCE3A,
LHFPL6, LINC00597, LIPF, LOC100507431, LOXL1, LPL, LRRC32, LRRN4, LTBP2, LUC7L3, LUM, LYPD1, MALAT1, MAVS, MCF2L, MCL1, MCTP1, MGP, MICAL2, MIS18BP1, MND1, MPP4, MTURN, MXRA5, MYL12A,
N4BP2L2, NAIP, NAP1L3, NCR1, NDC80, NEB, NIBAN3, NIN, NKAIN2, NLGN2, NLGN3, NPPB, NPR3, NR4A2, NRG2, NRIP2, NTF4, OGA, OMD, OR10A3, OR4F15, OTUD6B, P2RY6, P3H2, PAN2,
PDE8B, PENK, PHLPP2, PIK3IP1, PLPP5, PLXDC2, PNISR, PNN, POLH, POLR2J2, PPWD1, PRKD3, PROM1, PROS1, PRR11, PSIP1, PSPH, PTN, PXN, QRICH2, RABGGTB, RASL11B, RBBP6, RBM19, RBM33,
RBM6, RETN, RGPD5, RIGI, RIMS1, RPRD1B, RRN3, RRN3P1, RSPH10B, RUNX1-IT1, SACS, SCAI, SCG2, SCRG1, SFRP4, SHCBP1L, SIX4, SLC15A2, SLC16A6, SLC20A1, SLC25A27, SLC6A11, SMCHD1, SNCA, SNHG12,
SNHG7, SNTG1, SRSF12, STMN1, SYNE2, TAF11, TAF1D, TAMALIN, TASOR, TCAP, TEKT5, TERB2, TESMIN, TEX11, TGM5, THBS3, THEMIS2, TIMD4, TMC8, TMEM71, TNFAIP6, TNFRSF10B, TNFRSF25, TNFSF14, TNFSF4,
TNIP3, TNNT1, TRIM48, TSACC, TTC3, TTC6, TXK, UACA, UPF3A, USP33, VMO1, VSNL1, WBP2NL, WSB1, XPR1, ZIC2, ZKSCAN1, ZNF117, ZNF420, ZNF429, ZNF44, ZNF562, ZNF608, ZNF616, ZNF667,
ZNF675, ZNF678, ZNF680, ZNF681, ZNF791, ZNF85, ZNF91, ZP1, ZSCAN30

Down-regulated or lower (291):
KLK10, PDZK1IP1, TIMP4, CXCR2, CARD18, PPP1R13L, FADS1, EBAG9, KCNK1, PGAM5, CC2D1A, GALNTL5, ART5, HAGHL, SRGAP3, LCN6, CCNA1, PRR34, GAMT, TOX, APH1B, PNLIP, CA14, RAD9B, C1orf105,
AQP3, RTN2, UBTD2, FCGBP, DDX54, CDH4, TF, TUBA3D, DCAF15, PLIN2, PPP1R9B, PACSIN1, STXBP6, ADCY2, GJB2, CEL, UPK1B, GATA1, ENDOG, ACSBG1, SOX18, OR8U1, PRG4, SCD, HBB,
CCER1, HACL2, HBA2, SFXN2, ANKRD2, TUBB, TENT5B, MMP11, GPC3, CCM2, PRKAR2A, C3, FAM187A, LILRA4, CIDEA, ODAD3, GPR153, PPEF1, KISS1R, KRTAP9-3, ACSF2, AOC3, FAM86C1P, MAD1L1, STATH,
ATAD3B, THOP1, RBM38, LIPE, OSR1, NT5DC2, NR2F6, GPRC5A, CORIN, RBP4, UCN2, ECEL1, SUOX, REG1CP, MAPKAPK3, PELI3, MSTN, GSTT1, ALPG, KLK12, ITLN2, COMTD1, CCDC116, MT3, DENND5B,
NUDT4, RBPMS2, PCK1, CALB2, LAMB3, OPLAH, MYL4, LYNX1, ART3, CITED4, ADH1C, PRDM14, FCMR, DDX4, POTED, MIIP, EPHA5, CDC6, DGCR6L, ANGPTL4, RCE1, RRAD, NES, PHRF1, ALX4,
DPP6, AQP7, CALR3, ASIC1, RPS4Y1, ADH1A, ZSCAN10, SLC41A1, SLC52A2, MCHR2, APOC3, GNRHR2, PTPN5, TUBB4A, CFAP52, GLIS2, ZBTB12, TRIM28, JUP, AKR1D1, RAB38, DLG3, CHRNA3, NGFR, LRATD1,
APOA4, NDRG2, CNN1, PMVK, SERPINB12, PAX3, MGST1, BNC1, MRPL49, CSRP2, FOXB1, NPFFR1, LMNA, PRSS38, MYBPHL, HOPX, NANP, SLN, C19orf33, AGTR2, TBX1, TVP23C, SYT10, AMH, ASPG,
PEX6, CDH8, ZNF702P, OR1L6, CCT8L2, PXMP2, CLVS2, JPH3, EEF1A2, STRC, THRSP, HSPA1A, SLC2A1, DHRS7C, AQP1, FOXP4, AKR1C3, DPYSL4, SLC39A8, ETNPPL, ADAM6, ISL1, TMBIM1, SLX1A, ERMN,
MAF1, TLX1, PHLDA1, CHST9, CYP4F2, EPHA6, ZBED2, MYCN, HBG1, LRRC8E, EXPH5, PLIN1, MYL7, GLRA3, H3C4, SGPP2, UCP3, ACADS, SPINK1, SAA1, PRRX1, SHISA3, TMEM220, ITLN1, ANGPTL7,
GPIHBP1, PPBPP2, HOXD8, GPX3, SMTN, ADRB1, ATP1A3, RGP1, PPP1R1A, DENND2D, DGAT2, GH2, AVP, ENDOU, OCM2, PIEZO2, CKM, DLK1, CCR2, ITGA10, RDM1, AKR1C1, RASSF6, EGLN1, ZBTB18,
TUBB4B, ADCK1, ZDHHC15, TXNRD1, ZNF777, KRT75, TRBV19, COQ8A, TTTY8, LRP2, PGAM2, NMRK1, NSG1, BRD4, VEPH1, NXN, GUCD1, OTUD7B, ADCY5, THPO, LUZP1, PRL, RGMA, NHERF2, PLA2G2E,
CST1, MACROD2, C1orf115, MMP26, M1AP, TCN2, GBGT1, RNASE9, ZNF623, STK11, GOLT1B, BLM, CCN5, OR52I2, ZBED8L, SLC52A3
